Isoniazid-79 mg/kg in Water-Rat-Liver-5d
Rattus norvegicus, Enrichr library DrugMatrix

Set type: genes differentially expressed in rat or human cells and tissues after a compound
Resource: https://ntp.niehs.nih.gov/drugmatrix/

Up-regulated or higher (314):
Abhd14b, Acaa2, Acadm, Acsl1, Acsl3, Actl6a, Adtrp, Auh, Agxt2, Ahcy, Akr7a3, Alad, Amacr, Ankrd13c, Anp32e, Anpep, Apcs, Apoa2, Apoe, Araf, Arap1, Arf5, Arl6ip5, Asgr1, Asgr2,
Tat, Atp5f1d, Atp5mc1, Atp5mc2, Azgp1, Baat, Bckdhb, Bltp1, Bola1, Bola3, Btg2, C1h11orf98, C1qa, C4bpa, C5h1orf210, Camk1, Canx, Carhsp1, Cbr4, Cct2, Cd302, Cdc50a, Cdh1, Cdh17, Cela1,
Ces1c, Cideb, Cisd1, Clec4f, Clns1a, Clu, Cmbl, Cmc1, Coa5, Col18a1, Commd6, Comt, Cope, Cops4, Cops9, Cox5a, Cpb2, Cpeb4, Cpq, Crb3, Crym, Cstb, Cth, Ctsc, Ctss,
Cxxc5, Cyb5a, Cyb5b, Cyp1a2, Cyp2a2, Cyp2c11, Cyp2c22, Cyp2f4, Cyp3a18, Cyp3a23-3a1, Dab2ip, Dcxr, Decr1, Degs1, Dhrs1, Dhrs3, Dlc1, Dnajc24, Dnase1l3, Dpyd, Dynlt3, Ebp, Echdc2, Echs1, Ephx1,
Erp29, Exosc4, Fah, Fahd2a, Fasn, Fcgrt, Fmc1, Fth1, Furin, G0s2, G6pc1, Gamt, Gch1, Gchfr, Gclm, Gldc, Glrx3, Gnmt, Gnpnat1, Gprc5c, Grhpr, Grpel1, Gsta2, Gstm1, Gstt3,
Hacd2, Hebp1, Helz2, Hp, Hrg, Hsd17b10, Hsd17b6, Hsd3b7, Hspb8, Hspe1, Htra1, Id2, Id3, Inmt, Insig2, Isoc2b, Itpa, Jun, Kat2b, Kcnt1, Kdelr1, Pnp, Kmt2b, Lage3, Lamtor1,
Lamtor2, LOC120101643, LOC685548, Lrp1, Lyve1, Mal2, Maob, Mbl1, Mcee, Mcrip2, Mdh2, Med21, Mgst1, Mpc1, Mrpl14, Mrpl16, Mrpl28, Mrpl32, Mrpl52, Mrpl53, Mrpl9, Mrps23, Mrps7, Msrb1, Mvd,
Ndufa3, Ndufb10, Ndufb8, Ndufs7, Nedd4, Nedd8, Nfe2l2, Nherf1, Nit2, Nme2, Notch2, Nr0b2, Nsdhl, Nubp1, Osgin1, Pbld1, Pck1, Pdcd6ip, Pdia4, Pdia5, Pecr, Pef1, Pemt, Pex39, Pfdn1,
Pfdn5, Pgls, Pgrmc1, Phlda3, Plekhb1, Plg, Pnpt1, Pnrc1, Pold4, Ppa1, Ppdpf, Prdx4, Prkd3, Prodh1, Prodh2, Psmb4, Psmb7, Psmd5, Psme1, Pttg1ip, Qprt, Rab17, Rack1, Rbis, Rbks,
Rbp1, Rdh5, Rexo2, RGD1565157, Rnls, Rpl12, Rpl35a, Rps17, Rps20, Rpsa, Sar1b, Sc5d, Scarb1, Sccpdh, Scp2, Sdf2l1, Selenof, Selenoh, Sephs2, Serf2, Serpina10, Serpina3c, Serpina3m, Serpina3n, Sert1,
Sft2d1, Shmt2, Slc10a1, Slc16a1, Slc19a2, Slc22a18, Slc22a7, Slc25a25, Slc27a2, Slc46a1, Slpi, Smad5, Smpd1, Snx3, Sod1, Sod2, Stac3, Stmp1, Sub1, SULT1C1, Sult1e1, Tacr1, Tbca, Tfam, Tfrc,
Timm10, Timm23, Timm8a1, Tm9sf2, Tmbim6, Tmed10, Tmed7, Tmem14c, Tmem150a, Tmem176a, Tmem205, Tmem208, Tmem223, Tmem256, Tmem53, Tmem97, Tmt1a, Tor1a, Tpd52l2, Tpst2, Tram1, Trappc6a, Trir, Tspan12, Txn1,
Txndc12, Tyrobp, Ubl3, Ugdh, Ugt2b15, Upb1, Uqcc2, Uqcrc2, Urod, Vps25, Wfdc2, Ypel3, Zfp36, Zfp36l1

Down-regulated or lower (286):
Klf9, Pabir1, Gars1, Pfkfb1, Pigr, Hibadh, Serping1, Lypla2, Nipsnap1, Atp5f1c, Icam1, Atp5mc3, Eci3, Sec11a, Inhbe, Ugp2, Ldha, Tln2, Pitpnb, Cdv3l1, Chmp5, Pcbp1, Pmpca, Cxcl12, Urah,
Hacl1, Bud31, Proc, Arl1, Stat3, Nsun2, Akr1d1, Ssx2ip, Adora3, Hnrnpf, Pts, Eef2, Tpcn1, Cltc, Eif5, Manf, Gls2, Rpl10a, Fmo5, Mrpl18, Itih3, Emc3, Apoa1, Prph, Mxd4,
Nlgn2, C13h1orf115, Wdr12, Ccdc167, Mterf4, Fh, Atp5f1a, Ninj1, Amfr, Serpind1, Akr1a1, Ddx1, Adh1c, Lamp1, Pccb, Herpud1, Gne, Stmn1, Akr1c14, Rpl29, Il6r, Aspg, Lgals8, Eif2s1, Gjb1,
Itih4, Rpl32, Atp5pb, Rps3a, Nptxr, Ghdc, Tpt1, Npm1, Ndufb5, Serp1, Usp5, Churc1, Ccdc47, Rmnd5a, Slc37a4, RGD1561181, Lcat, Alcam, Hmgn1, Rai14, Rab5if, Abcb11, Fbp1, Glod5, Fetub,
Gck, Acsl4, Nupr1, Aadat, Rps19, Gc, Nudt4, Rpl18, Gdi2, Tmed9, Esd, Stard10, Rps8, Tm4sf4, Cp, St3gal6, Ang, Stk38, Hprt1, Retsat, Rrp7a, Raly, Gys2, Slc38a3, Rbbp7,
Etf1, Hmga2, Cfi, Nomo1, Dync1i2, Fbxo9, Rdh11, Reep6, Mtarc2, Pgam1, Fam98a, Atp5po, Psme2, Ddc, Mtch2, Mat1a, Ehhadh, Rarres2, Eif3h, Pon1, Prdx1, Ca3, Cavin3, Srd5a1, Cdip1,
Eef1b2, Acadl, Pgk1, Anapc2, Isca2, Oas1k, Sds, Banf1, Gckr, Cyp2e1, Pdia3, Pmvk, Vtn, Lman1, Glul, Asic3, Kcna2, Pklr, Aldh6a1, Alb, Rnase4, Yars1, Rps10, Tars1, Acadvl,
Psmc4, Alas2, Plbd1, Acsm2, Rpl6, Gsta3, Pxmp2, Mrps5, Gbe1, Slc2a2, Fuca1, C4bpb, Calm2, Aadac, Pmm2, RGD1564906, Perp, Rab29, Vdac3, Hspa8, Sdhb, Sars1, Btf3, Nrep, Sparc,
Creg1, Psma6, Rpl10, Kmo, LOC679725, Csad, Sult2a1, Sdc2, Rpl39, Plbd2, Egfr, Ndufa10l1, Tsc22d1, Gnb1, Rpl23, Os9, C9, Selenop, Rps15, Hnrnpm, Son, Rps6, Hsd17b2, Srsf5, C3,
Mrpl30, Rad23b, Pon2, Pah, Puf60, RGD1563521, Fgb, Aldh3a2, Psmc1, Uox, Eif3g, Mgmt, Dgat2, Snw1, Hao2, Glyatl2, Naxe, Tm9sf1, Fabp1, Hsbp1, Katnbl1, Macrod1, Dpp4, Atp6v1h, Pgap6,
Acly, Mrps35, Usf2, Tubb4b, Psma5, HSD3B, Uqcrh, Copz1, Ibsp, Slc25a30, Sdcbp, Cyp51, Tprg1l, Klkb1, LOC120102456, Pyroxd2, Mrfap1, Hspa5, Cpn1, Sdf4, Ldhal1, Apoa5, Etfb, Gusb, Wbp1l,
Swi5, Rrbp1, Zfand6, Orm1, Cops6, Usp7, Map2k5, Rps11, Apoc1, Ndufa5, Mpnd
